Gene list: Tipifarnib
Species: Homo sapiens
Database: Enrichr library LINCS L1000 Chem Pert Consensus Sigs
Set type: genes differentially expressed after treatment with a drug or compound
Resource: https://maayanlab.cloud/sigcom-lincs/#/Download

Up-regulated or higher (239):
ABAT, ABCA8, ACOX2, ADA, AFTPH, AHNAK, AKAP12, AKR1B10, ALDH1A1, ALDOB, AMDHD2, ANK2, ANXA2, ANXA6, AOPEP, AOX1, ARG2, ARHGEF2, ARHGEF3, ARID4B, ARMCX1, ARMCX2, ASNS, ASPM, ATXN1,
AUH, BASP1, BCL2L13, BRD8, BTG1, BTG2, C7, CADM1, CALCA, CAPN3, CAST, CCK, CCL17, CCNB1, CCNB2, CCNG1, CCNG2, CCR7, CD44, CDC20, CDC25B, CDKN1A, CDKN3, CEACAM5, CENPE,
CEP55, CEP68, CFD, CHAC1, CHMP4A, CHRDL1, CIRBP, CKS2, CLIC3, CLU, COL14A1, COL5A2, COX7A2L, CPEB1, CPS1, CRIP1, CSGALNACT1, CSRP1, CSTA, CXCL12, CYP1B1, DAAM1, DCLK1, DDAH2, DDIT4,
DES, DHRS7, DIRAS3, DIXDC1, DLD, DLGAP5, DMXL1, DNAJB2, DPYSL2, DSG3, EFEMP1, ENPP2, ERG28, ESYT1, FAHD2A, FAM13B, FDXR, FGF13, FHL1, GAS1, GATA6, GATM, GGPS1, GIN1, GLCE,
GMPR2, GNS, GOT1, GPD1L, GPER1, GREB1, HCFC1R1, HEPH, HMG20B, HMGCR, HMGCS1, HMMR, HMOX1, HOXC6, HSPA1A, HSPB8, ID2, ID3, IDH1, IGFBP5, IKZF1, IL11RA, INHBE, INSIG1, IRF4,
JPT1, KIF20A, KLK2, LAMA4, LDB2, LGALS1, LGALS3, LGALS4, LIPG, MAF, MAOB, MAPKAPK3, MAT2A, MATN2, MDFIC, MED1, MFAP4, MGP, MSMO1, NAP1L3, NDC80, NEFH, NEK2, NFIL3, NR3C1,
NRN1, NT5DC2, NUPR1, NUSAP1, OGN, OLFM1, OLFM4, OPN3, ORC5, OSR2, PALLD, PBX1, PCK2, PCP4, PCSK5, PDCD4, PDGFD, PEG10, PENK, PHYH, PIN1, PITX1, PKIA, PNMA1, POLD4,
POLG2, PPP1R3C, PPP3CA, PRKCB, PRUNE2, PSAT1, PXDN, RAB29, RAB4A, RASAL1, RBKS, RDH11, RECK, RGS13, RIDA, S100A14, S100A6, S100A7, SCD, SCN3A, SERPINB9, SFRP1, SH3BP5, SLC27A3, SLC38A1,
SLC38A6, SMS, SOBP, SORL1, SOX4, SPATA7, SRPX, STAR, STAT6, SVIL, TAOK3, TBL1XR1, TFF1, TFF3, TGFBI, THYN1, TIA1, TLE4, TMEM135, TMSB15A, TNFAIP8, TP53BP1, TP53I3, TPD52L1, TRIB3,
TRIM22, TRIP6, TSPAN8, TSPYL5, TUBA1A, TUBB2B, UGP2, VAT1, VLDLR, VPS13C, ZKSCAN1, ZMAT3, ZMIZ1, ZNF277

Down-regulated or lower (248):
DCTN6 ADORA2B PLBD1 C1QA DUSP5 GLRX MET MFHAS1 MECOM CLEC7A IFI6 TMEM184B DUSP6 COL6A1 CLEC5A CCNE1 ACSL5 UAP1 CCDC86 ITGAM SPRY2 FASN ASRGL1 DSP CCL4
GNA15 YRDC A2M CHIC2 LRRC59 CCND1 HBB MMP13 FOSB PTGS2 FCER1G SCGB2A1 COG7 ZNF331 S100A8 TLR2 ATP7A PLAT FAM8A1 KRT18 MFAP3L COL11A1 BHLHE41 HERC5 PFN2
CYBB S100A2 HPSE MMP1 HLA-DQA1 SFTPB MANSC1 RAB21 PHLDA2 LAPTM5 SERPING1 ZNF264 ZIC1 SPRED2 EGR1 MCUR1 ALOX5AP RNF19B SCML1 NDEL1 KLF9 HBEGF TNFAIP3 HLA-DRB1 CCND3
GUCY1A1 ADAM28 SERPINA1 RSAD2 U2AF1 CD300A SPRY1 SEC14L1 TMEM158 PNP AMPD3 DKK1 CD163 GNAS TFPI2 IFITM1 GINS1 VSIG4 TNS3 PSTPIP2 RGS16 MSX1 SDC1 SFTPA2 MYC
AQP3 DLC1 ITGA2B PELI1 MLPH FAM107A COQ10B VPS37B ARNT2 CEMIP2 PDP1 PPBP PMAIP1 NRIP3 FPR1 COX17 IRAK1 EREG CHST1 NT5E C3AR1 IFI27 ADM CD53 CTSS
CCL20 HP BTG3 MICAL2 ALOX5 CCNE2 MMP9 TYROBP SLC20A1 PFKFB3 SAT1 HPGD SIK1 TLN1 SLPI PPRC1 RTN1 SRPRA EFNB2 AREG MXRA5 DDX21 FMO2 DIMT1 CXCL9
EIF5A CTPS1 EMP1 ZBTB16 F3 ADAP2 TIMP3 JMJD6 SULF1 LYPLA1 LTF CHI3L1 CXCL10 AIF1 PLIN2 SPOCK2 ACP5 NR4A2 SDC3 FCGR2A RGS1 C3 CD74 ADGRF5 CP
CDC45 DDA1 ELK3 CD14 MGAM SNX10 PLVAP MUC5B STK10 HAUS3 TSPAN13 COL6A2 NIP7 PLAUR PLCXD1 HMGA1 HSPA6 P2RY13 ZFP36 F2RL1 GIMAP4 IFIT2 CPM ARHGDIB MAFF
TAP2 ITGB4 LAPTM4B PCSK6 OASL PLEKHM1 STEAP1 TACSTD2 STC1 C1QB RGCC CASP1 GUCY1B1 NAMPT SCUBE2 MMP11 TGFB1 S100A9 KRT23 GLUL ESR1 MUC16 SLCO4A1 LYZ MAGEA3
KLF5 SLC11A1 SPRY4 CYP4B1 GRAMD2B PPIF CXCL14 DNTTIP2 CXCL8 TM4SF1 NFAT5 LGALS3BP PLEKHB1 FAIM MMP7 LAMC2 PTK2B TCEAL9 HK1 SRGN FOSL1 PDLIM1 FCGR3B
